Organism: Homo sapiens
Source: Enrichr library L1000 Kinase and GPCR Perturbations
Set type: genes differentially expressed after knockdown, knockout, mutation or overexpression of the named gene
Resource: https://clue.io/

Up-regulated or higher (300):
SPATA31C2, ZNF79, MAPK14, ATXN3, GIGYF2, MEGF8, GNAI1, INSRR, MYCNOS, SLC49A3, ZNF234, GRM5, NPY2R, HCN2, MLLT1, ROBO4, DKK2, ST3GAL2, KCNH1, OR2H2, CATR1, XYLB, OR2J2, KCNA10, ROS1,
KRT84, C22orf31, RIF1, TMPRSS5, PAX4, PTPRJ, LOC100131532, OTOF, SIGLEC8, GUCY1A2, GPR37L1, DNAJC28, MMP17, PCDHA2, SRP14, ZNF8, NR2C2, FFAR3, GRIN2C, RARS2, PTPN12, MBP, ABO, CHRNB3, LOC100130331,
DCAF13, SPATA31F2P, WNT2B, FAM224A, PPEF1, OR2H1, HES2, DNAH2, HUNK, FKBPL, MBTPS1, LOC730227, TONSL, STK38, WT1-AS, CC2D1A, FGF23, ZKSCAN5, PCYT1A, DLX6, LLPH, TTTY2, CPLANE2, TBX10, CANT1,
PHF24, AKIRIN2-AS1, PRR14L, KIAA1549L, EPS15L1, NRG1, NECTIN1, NRDE2, TAS2R9, WDR59, LOC100507164, OSBPL7, UBR5, WDR77, LCAT, PHAF1, SMIM2, JAK3, GRM7, CRYGC, CCDC30, OR7C1, FCN2, CHAT, ARNT,
HTR7, GHSR, DUX4L8, AP3B2, KPLCE, PPARD, CCR8, RFX7, RGS6, MON1B, VPS53, AMELX, HUWE1, ZNF444, HCN4, MAU2, QSER1, FSCN2, PHTF1, PKD2L2, OR7A17, SUGP1, RNF40, RUNX1, BTBD18,
MIA2, CLEC4M, LRFN3, RLBP1, NTN3, ROM1, MFAP3L, THRB, ZNF576, SYNJ1, FETUB, GDF11, SLC12A4, SEMA3D, ZNF549, ZNF550, HOOK2, IFNA6, WNT6, MYO7B, KIF1C, GP5, ARK2N, EXO5, FOXD3,
GRM8, CRACDL, ZNF460, SRRT, TTLL5, FOXK2, GUCY2F, ACHE, CACNA1G, ST6GALNAC2, FOXL1, BMPR2, ATXN7L1, ANKLE2, TRPC7, RPS14, NCOR2, EML3, FBXO22, CHRNG, CHRNE, KANSL3, CHRNB4, FOXB1, MORC2,
RABEP2, MAS1, TRMT11, GPR75, MAFB, KAT6A, ADORA1, AFF2, NHLH2, EXOC7, ARPC2, TAOK2, LMX1B, RDH8, CYSLTR1, NEU2, GPR27, CDK5R2, NOP14-AS1, P2RX3, FLJ13224, TMEM143, LOC100134713, KMT2D, KRTAP4-7,
LOC157562, IRGQ, PDPR, ANKRD40CL, PACC1, CHPF2, S100G, ABT1, PRKDC, HTRA2, BTN2A3P, TBX2, OR3A2, SCAND2P, SCN10A, CYP2A7P1, SLC52A1, KLHL35, C1orf50, KIR3DX1, TAL1, VENTXP1, GNAT1, ZNF419, MAP1A,
MTNR1A, XCR1, EMC3, CABP5, ZNF3, MGC2752, AP4E1, KDM5A, LOC57399, GHR, WRNIP1, TREH, SLC6A5, IFT20, KRT19P2, PYGO1, IVD, HEXA-AS1, DKFZP434C153, ASMTL-AS1, MCF2, IKZF1, MUSK, AP1G1, GRM6,
AANAT, DRICH1, KIF25-AS1, CDKL5, DEF8, TBC1D22B, CHD9, EXTL1, CDK13, ZNF155, E2F2, BTRC, MPIG6B, ADRA1A, ACOXL, MAT2A, RASAL2, FAH, RBPJL, EEA1, OR10H1, CCDC93, KRTAP1-1, SIRT4, HIF1AN,
LCMT2, NCLN, LAMA1, HCG9, GDNF, ZNF324, HERC2P3, DOCK5, SZT2, MPL, MDM2, LOC440792, SEMA4F, ZNF337, LCT, RPA4, CD2BP2, TP53AIP1, LPAL2, MGAT5, PDZD7, FAM106A, APC2, TLX2, SNTB2

Down-regulated or lower (300):
COL19A1, ZNF16, SERPINA3, TTC21B, RFXAP, NCAPH, NLE1, KHDC4, NOL12, CLEC4E, BNIP1, SEC14L4, DIAPH2-AS1, C1orf159, TTC13, PCIF1, GUCA1B, RPL18, ALDH1L1, SLC25A30, RAP1GAP, VIM, TRDMT1, GTSE1, SUPT16H,
SMARCE1, METTL3, ZMYND11, PIGO, PLD2, CNGB3, OCEL1, FASLG, CEP63, IL16, CRTAM, HNRNPD, TRMT9B, STX8, H2AP, IFT81, TMCO1, CHMP2B, FRS3, DNMBP, TARDBP, HGH1, SNX2, HTR4, RABEPK,
FAM86C1P, ZNHIT3, NCKIPSD, CDC23, ASIC4, BORA, TBX19, BLMH, GMPR2, TRAIP, ETV3, MRM1, RXYLT1, AMHR2, ALG12, MED16, REXO4, WWOX, TEX13A, ICE2, ANKMY1, HNRNPA1, IGHG1, SAFB2, LRRC40,
FAM66D, SIRT5, TTC27, AVPR2, SRBD1, SLC30A5, NFU1, SUPT3H, OR12D2, TTC12, TPSD1, SHPK, XPNPEP3, CCDC57, GJC2, FBXO24, UNC119, ZNF76, CRYZL1, AARSD1, RCE1, TMCO6, LRRC37BP1, RPS15A, LRRC1,
ZNF287, MCM9, RABL3, ACOT11, ART1, BCL2L13, SLC1A6, SETD4, FAM149B1, KIF20B, KRT32, IL1RAPL2, ADAM20, ADAMTS8, HMGB1, SH3TC2, ACADS, MBNL1, NRF1, DOP1B, AUNIP, TBL1Y, EXOSC5, MMP26, CFAP70,
PIGA, H6PD, RPL9, AIMP1, REEP5, PPP1CB, GEMIN8, POLR1E, VPS41, HNRNPDL, NYX, WASHC4, PHF8, ANAPC1, SDF2, GVINP1, GIN1, CHRNA6, CDC25C, CYP20A1, RAB28, PMS1, ITGAE, CLMN, PCNP,
GOSR1, PSMC3IP, FANCC, FAM153A, DCAF15, RPL27, CASP9, GTF2A2, AIRE, GPN3, UTP6, HNRNPU, CPSF7, CRYGB, NT5M, SUCO, ARB2A, SNW1, MAP7D3, SMAD9, ATG12, TAFAZZIN, CACTIN, RGR, DUSP8,
IFNA10, BRF1, TMEM53, TRD, PIBF1, FBXO5, MECR, MYF5, TCF20, RPS29, ALDH7A1, CZIB, EDRF1, HNRNPA3, AATF, GPR162, CHRNA2, LOC100130741, THOC6, PNISR, FUT2, EEF2KMT, PBRM1, SEC22A, CLCN6,
BIRC5, RRP8, IFNA4, MTERF4, STK11, CFAP69, IFT122, SUMO4, PCBD1, TUBB6, BFSP2, PDGFRA, NTAQ1, NEK2, CCT8L2, DUS2, MAPKAPK5-AS1, FSTL1, RMI1, RRP15, NFYB, GPRIN2, FAM114A2, DRD4, ZNF75D,
OLA1, ICA1, SHTN1, RAD51AP1, DHRS12, MYL10, GAD2, BUB1, CENPO, TAPBP, CXCR6, ESRRA, CCHCR1, CAAP1, KRT83, PHF2, LIG3, AGFG2, EFCAB11, RUVBL1, HTR6, GOLGA2P5, USP46, UCP3, HTR1D,
LSM12, SPC25, WRAP73, JPH2, IQSEC2, ZNF552, ENOPH1, ZNF506, SNRPA1, DPF1, GNG13, PRPF38B, ZNF609, CKS1B, ACRV1, XRCC6, RNF6, CRCP, FGF6, TCN2, MUTYH, TNK2, NHEJ1, ACAD10, COX16,
ITGB3BP, MCMBP, ELP4, UIMC1, PARP2, IL21, BTD, TMEM242, OR5I1, PPCDC, LOC100506469, NASP, RASSF1, SH2D3A, ATP6V1D, SPAG7, KISS1, MVK, MIIP, RPS3A, LOC100507284, AMELY, KIF25, LGI2, RLIG1

Gene set: PPARG knockdown 96h HA1E
